Organism: Homo sapiens
Source: Harmonizome dataset Carcinogenome Chemical Perturbation Carcinogenicity Signatures
Set type: small molecule perturbation
Association: gene-small molecule perturbation associations by differential expression of gene following small molecule perturbation
Measurement: gene expression by L1000 assay

Increased expression (25):
CARMIL1, GPER1, CLNS1A, GATA2, ALG8, RSF1, UVRAG, AAMDC, NARS2, THAP12, GNA15, CNPY3, TIAM1, NDUFC2, PKN1, MINDY1, SAMM50, ASCC1, GAB2, EMSY, OLFML2B, HBB, ABL1, FCHO1, ZNF217

Decreased expression (29):
BLVRA, CDC20, DNM1L, EIF5, CAPRIN2, PPP2R5E, YARS2, SPAG7, SINHCAF, MAPKAPK3, SERPINA6, ABITRAM, TRAPPC8, SNAI1, LRRC40, KIT, CD320, BBOF1, WWC3, ERGIC2, INTS13, BAD, KRT14, CAPN2, PRDM8,
WTAP, PPP2R3C, NME7, TTC19

Gene list: CRCGN017_MCF10A.TP53.M_24H:M19
penicillin-v-potassium 100.91 um perturbation at 24 h in MCF10A.TP53.M (Carcinogenome)
